Cell-essential genes in Detroit 562
Homo sapiens, BioGRID ORCS

Genes with a Scaled Bayesian Factor (BF) greater than 0 were identified as fitness genes (hits) for this cell line in this CRISPR screen. The modified BAGEL analysis computed gene-level BFs by the sgRNAs by averaging them instead of summing them. A 5% FDR threshold was used.

Cells: Detroit 562 (Lymphoma or Leukaemia Cell Line)
Setup: Timecourse, 14 Days
Phenotype: cell proliferation
Library: Human CRISPR Library v.1.1 (CRISPRn, knockout, Cas9)
Format: Pool, negative selection
Genes scored: 17995
Analysis: BAGEL
Hit criterion: Score.1 (Bayes Factor) > 0.0
Study: Behan FM (2019), PMID 30971826

Hits (1607):
NOP56, BIRC5, SNW1, RPL27A, RBX1, GPN1, NDUFC2-KCTD14, PRPF31, ANAPC10, ANAPC1, ALG1L1P, ABCE1, YARS1, XAB2, WEE1, WDR33, VPS28, VPS25, VCP, UXT, UBTF, UBL5, UBE2I, UBA52, POLR1F,
TUBG1, TRAPPC3, TICRR, THOC2, SRSF2, SRP54, SPC24, SNRPG, SNRPF, SNRPE, SNRPD3, SNRPD1, SNRPA1, SNRNP200, SMU1, PRELID3B, SF3B5, SF3B4, SF3B3, SF3B6, SF3A3, SF1, SEC13, SCD, SARS1,
SACM1L, RUVBL2, RSL1D1, RRM1, RPS8, RPS7, RPS4X, RPS29, RPS28, RPS23, RPS21, RPS19, RPS16, RPS15A, RPS15, RPS11, RPL7A, RPL5, RPL37A, RPL36, RPL34, RPL32, RPL31, RPL30, RPL3,
RPL26, RPL23A, RPL18A, RPL17, RPL15, RPL13, RPL12, RPL11, RPA3, RPA2, RGPD6, RCC1, RBM14, RAN, RAD51, RACGAP1, PTPN23, PSMB3, PSMA6, PSMA3, PSMA2, PRPF8, PRPF38A, PRPF19, PRELID1,
PPWD1, POLR3A, POLR2K, POLR2F, POLR2C, POLR2B, POLR2A, POLD1, PLK1, PHB2, PHB1, PCNA, ORC6, LTO1, NUTF2, NUP85, NUBP1, NSF, NPIPA5, NOP58, SNU13, NEDD8, NCBP2, NARS1, CIAO3,
NAPG, NAA50, NAA38, MFAP1, MCM7, MAD2L1, LSM7, LSM5, LSM3, LSM2, LRR1, KIF23, KIF11, IPO13, INTS9, HSPA9, HMGCS1, H2BC7, H2BC3, GPN2, GINS2, GINS1, FAU, FAM86B1, ESPL1,
ERVW-1, ERH, EIF3D, EIF1AX, DTL, DONSON, DNM2, DHDDS, DARS1, CTDP1, CSE1L, CRNKL1, CPSF3, COPB2, COPB1, CKAP5, CDK1, CDC7, CDC37, CDC27, CCT8, CCT6A, YJU2, BANF1, AURKB,
ATP6V0D1, ATP6V0C, ATP2A2, ARL2, ARIH1, MED6, TRIM37, GINS4, ATP6V1B2, EEF1A1, TOP3A, TOP2A, CNOT3, POLR2G, PSMC3, SRSF3, EIF3F, SRP19, LONP1, GRB2, RACK1, ATR, DAD1, BRF2, MCM2,
VARS1, SPC25, PSMB6, KAT8, RPL8, PUF60, GSPT1, WDR43, YRDC, OGT, RPS12, GTF2E2, U2AF2, EIF3B, LAS1L, ALG11, GTF2B, CCT3, SART3, DBR1, CDC45, DBF4, MIS12, H2AC14, TRMT112,
RTF2, SUPT5H, GTF2E1, WDR77, ERCC3, ATP6V1H, EIF3A, MED11, INTS11, EEF2, QARS1, ATP6V1C1, ADAR, MRPL34, HNRNPK, MAGOH, PMPCB, SPOUT1, PKMYT1, PPIAL4G, RAC1, PSMC2, RPL7, NCBP1, RPL38,
NIP7, CLP1, SS18L2, RPL24, ATP5F1A, RPLP2, RPSA, SOD1, SLU7, RPLP1, CHMP2A, TCP1, LCE1E, GTPBP4, RPL22, MAK16, TSR2, CAPZB, POLR3B, RRN3, RSL24D1, TRAPPC8, NUP88, GNL3, HSPA8,
ANKLE2, ELL, DDX19A, WDR75, LUC7L3, HDAC3, BCL2L2-PABPN1, EFTUD2, TTC27, RPL10A, CFAP298, GTF2A2, PSMB1, RBMX, UPF1, PSMD13, DHX15, CDC5L, MDN1, SYMPK, IPO11, ABCB7, PRC1, AARS1, ATP6V1E1,
CDC20, POLR3K, MARS1, TONSL, PCBP2, KIF4A, SUPT16H, RANGAP1, BUB3, ISCU, ARCN1, RHEB, RPF2, PSMA7, EPRS1, SEC61A1, ECD, AFG3L2, CDK9, TOPBP1, MCM3AP, SNRPB2, NCAPD2, IGBP1, SNUPN,
U2AF1, PAFAH1B1, ATP6V1A, NAPA, POLR2E, FARSB, CHMP4B, CCNK, RFC5, POLR3E, EDC4, CMPK1, UTP18, PSMC5, DDX54, ACTR2, PMF1, EIF2B5, ERCC2, IARS1, GGPS1, PPP1R8, SOD2, HNRNPL, RPS20,
XRCC6, CHEK1, PCBP1, DDX49, NIFK, PPP4C, TBCB, PPIL2, PFDN2, EIF2S3, TSLIG1, RPL21, SCAP, EIF4E, UFD1, POLR3F, RPS5, NUS1, GEMIN6, EIF4A3, COPZ1, RPAP1, PSMD6, TUBGCP4, PPP1R7,
CENPK, SNRPB, GGTLC2, UBR4, KARS1, PSMD11, MCM5, SDAD1, SAP30BP, POLR2D, RPL13A, PNO1, PRPF38B, PRMT5, SRSF1, EIF3I, TANGO6, SUPT6H, ZWINT, FDX2, DCP2, ADSL, RPL19, HCFC1, NRF1,
CCNA2, SAE1, CINP, RBBP4, MYC, HIKESHI, POLR2H, CENPM, SDE2, CDC23, ANAPC2, DHX37, UBA1, MTREX, DDX47, WDHD1, SUPV3L1, COPS5, SMC4, POLR2M, DNAAF10, RPL6, TRNT1, TSG101, SNRNP25,
RPA1, METAP1, TIMM13, NSL1, NEDD1, RRS1, SRSF7, NUP155, CARS1, PSMB5, LSM4, TTC1, CDT1, MED4, DDX5, SEC61G, GFPT1, USP5, CHCHD4, BCAS2, RPL23, DKC1, TPR, UBE2M, NOL10,
EXOSC9, PSMA5, PRIM1, RPS3, BUD23, TRAPPC2, CHMP6, GEMIN4, RPS18, NUF2, GMPPB, UTP6, CTR9, GMPS, H3C13, PGD, SNRPD2, SEM1, PSMA1, NDC80, CTCF, NDUFS2, DUT, UTP4, SMNDC1,
PSMB4, DNM1L, PSMG4, HAUS4, HAUS1, STX18, TUBB, XRN1, DYNC1I2, DCTN3, TERF1, DDX20, ZNG1A, LARS1, RFC2, YBX1, CENPA, SKIC8, RPS14, PSMD2, INTS4, EIF2B4, PGAM4, RBMXL1, HAUS3,
FBXW11, DTYMK, DMAP1, RIOK1, PSMB2, PTPN11, THOC5, GABPA, EIF1, RBM17, WDR70, LYRM4, SDHC, POLR1B, KIN, UTP11, STRAP, PPIL4, TIMM17A, PMF1-BGLAP, NUP43, EXOSC6, PRPF40A, MMS22L, MCM6,
SNAPC3, SPCS3, NAA15, CCNB1, PES1, CPSF2, ALG14, BCL2L1, COPE, CDK7, DDX21, PIK3CA, SNX15, CHAF1B, VIRMA, DPAGT1, MFN2, ALG1, GEMIN5, COPA, NUP133, SSU72, PPP2CA, PLGLB2, WDR3,
HJURP, CENPW, CDC123, PSMD3, GEMIN8, MTBP, FBXO5, STX4, XRCC5, PAM16, MAD2L2, SLC25A38, CENPE, RCL1, DDOST, NVL, SF3B1, ZNF705D, UPF2, EWSR1, PCID2, RHOQ, NOB1, PWP2, PDRG1,
RPL18, FECH, NOL9, VRK1, TOMM40, DHX16, CCNC, MAT2A, CSNK1A1, RFC3, TRAPPC1, EXOSC3, ACTR10, SEH1L, SNF8, MED22, MPHOSPH10, TP53RK, TAF6, KRTAP5-10, ZBTB11, RPL14, TARS1, SNRNP35, WDR7,
RRM2, RPP14, PHAX, RPF1, THOC7, POP5, RNF20, AKIRIN2, HAUS5, KPNB1, MYH9, PFDN1, NUDT21, NRBP1, EIF2S1, TOMM22, WARS1, URI1, TXNL4A, TUT1, SNAPC2, SKP1, SF3A1, RUVBL1, RPS9,
PSMC6, PSMB7, PPP2R1A, PPP1CB, POLR2I, IMP3, EIF1AD, DDX10, CENPN, PSMD4, RNMT, UTP25, CHERP, TNPO3, ATP5PD, PSMD14, AP2S1, GTF3C2, SRPRA, CCT2, TTK, TIMM9, GEMIN7, NOP16, HEATR1,
NOP14, SF3A2, CLTC, ENY2, CWC22, NUP50, CHMP7, TUBGCP2, MEPCE, NDUFB3, DIMT1, PCYT1A, TAF1B, DDX56, SCFD1, EIF4G2, PDCD7, PSMG2, NDUFA5, POLR1E, AQR, RPP38, IFITM3, SLC25A3, PGM3,
PYROXD1, PPP2R2A, INTS2, MRPL58, CLSPN, ARF1, INCENP, TPX2, H2AC17, KRR1, VMP1, NUP98, SNRNP27, MED31, SIN3A, EIF3J, NUP160, CCT7, POLRMT, PNN, PYURF, NPLOC4, RPL27, GPKOW, RBBP5,
TBP, GRPEL1, RIOK2, ATP5PB, DCTN6, LTV1, SCGB1C1, PDPK1, EFL1, RRP9, CRCP, FARSA, RAE1, MED28, RPS24, DDX18, AFG2A, PSMG3, ANLN, UTP15, MED30, HAUS7, SDHD, CDK11A, TUBA1B,
ARHGAP11A, SLC35B1, RAB1B, RPL35, RARS1, RABGGTB, GEMIN2, PPIA, SBNO1, NDOR1, TIMELESS, BUD31, WTAP, LCE1A, POLR2L, RPS13, POLE2, H2BC9, H2BC4, ATP6V1D, HAUS6, FAM32A, RPLP0, POLE, ATP6V1G1,
CDC42, FASN, NLE1, AHCTF1, POP1, PPP1R12A, POLR1C, SENP6, FCF1, EIF6, ATP6V0B, COX7B, ATP1A1, CHAF1A, SON, SNAPC1, RINT1, PLRG1, GBF1, ANAPC4, ZNF830, PGGT1B, DNAJA3, ISCA1, NCAPG,
RPS27A, THOC1, TINF2, DHFR, TVP23C-CDRT4, USPL1, PPP1R10, CTPS1, ELOB, ALYREF, CEP192, CAD, RMI1, NCAPG2, ATP5F1C, NUP205, ATP6AP1, FZR1, MCM4, KRTAP9-4, PRMT1, POP7, EIF3M, USP17L5, TAF1,
DHX8, CRIPTO, CENPC, MTOR, EMC7, PSMD12, PPP1R2, NDUFB9, ILF3, SRP68, RAD1, DDB1, THOC3, PRAMEF6, RMP64, NUP214, GTF3C1, EIF3CL, RFC4, SYS1, FNTA, SYF2, EIF2B2, VCY, UBA2,
GUK1, KANSL2, MASTL, EXOSC2, NDUFS5, UBA5, ARHGEF7, TMA7, ADSS2, OPA1, SPDL1, MAX, GAPDH, NOPCHAP1, IFNL2, MPHOSPH8, CIAO2B, ATP5MG, PIGC, HYPK, TUBGCP3, ARPC4, RAD17, RASA4, TPT1,
POTEG, NDUFA13, GARS1, RPAP3, RRP12, EXOSC8, UBB, LIMS3, RPL36A, ABT1, GOLGA8M, SNRNP70, RNPC3, PSMA4, COX5A, LCMT1, USP37, CCNH, COPG1, RNGTT, COQ4, ARPC3, DYNC1H1, RABGGTA, CDC73,
SPRTN, GTF2F2, ETF1, DNTTIP2, TFB2M, CLNS1A, PPP1R11, SMC6, WDR18, SAMM50, RPL7L1, UQCRC2, POLD2, TBCD, PHF5A, NSA2, DDX41, ZFAND5, RBM18, EFR3A, MRPS14, PPAT, LIAS, RRP7A, CSNK2B,
POTEI, RRP15, CDC16, CRCT1, TAF1A, GNL2, HNRNPH1, SBDS, MAEA, RBBP6, NRDE2, RPP30, SRSF10, MRTO4, WDR12, YAE1, LIN52, ATP5F1D, ZC3H8, UFC1, NPAT, USP39, ARFRP1, GINS3, POTEM,
TRAPPC5, FOXM1, RPS6, INTS7, EIF3E, RBBP8, TUBA1C, RNF103-CHMP3, KRTAP5-6, KRTAP5-11, TRRAP, TAF1C, SFPQ, ACTR6, FBXO42, VARS2, HSPE1, CFL1, ATP6V1F, NDUFA3, NDUFA8, DNAJC17, DEXI, PRKRA, UQCRFS1,
DDX23, RRP1, SDHB, RNPS1, ZPR1, POTEJ, PAICS, UBA6, POLR3C, ORC1, TRPM7, RBM39, CHMP3, ATP5PF, LSG1, ILK, TOP1, ARHGAP11B, GPS1, GTF3C3, BCCIP, NOM1, NOC2L, NUP153, POLA1,
TMA16, TBC1D3F, LSM6, DHFR2, NOC4L, NOL6, RAMAC, INTS3, NUBP2, STAMBP, RBM42, ANGPTL5, PPIL1, NAA10, NOL7, GTF3A, SRRT, PTTG1, KRTAP4-11, MTPAP, PRR13, COPS6, PDCD11, POLA2, HAUS2,
RMP24, MED26, INTS1, DDX52, EEF1B2, ZNF407, YIPF6, TIMM44, MRPL41, ZCCHC9, SRCAP, RFK, ELOC, POLR1A, ACACA, DDX59, MED12, MED14, YPEL5, TGS1, RNF113A, COA5, AATF, NCAPD3, HINFP,
PAXBP1, TMEM183A, ORC4, BUD13, CNOT7, PAK1IP1, SSRP1, BMS1, YKT6, NUDC, HNRNPC, MRPS10, SMS, NDUFB1, NUP107, TRIM49D1, ZNF207, PKM, SLC25A5, BRIX1, CTNNBL1, NOP2, SMC5, XRN2, DDX24,
RBM22, RBM25, MRPL45, RBM19, CDC6, MCRS1, PDSS1, U2SURP, KCMF1, SCG5, TRAPPC11, RIC1, TFAM, GOT2, VPS37A, CFAP20, RPL4, H2BC13, MRPS18C, IARS2, AP2M1, PLA2G10, MRPL10, NAA20, DCTN2,
USP10, GMNN, DAP3, IK, DR1, GTF2A1, H2BC12, ACTR3, ANAPC5, PISD, STXBP3, FAM133B, ATRIP, SNRPA, NMD3, RPN2, WDR5, NDUFC1, METTL16, POP4, RBMX2, PSMC4, LCE1F, STN1, EIF2S2,
WDR82, MCM3, GPN3, WBP11, ATP5PO, ING3, NHP2, PPP1R15B, CCT5, POMP, RPL28, NUP62, CCNL1, POLD3, PRPF6, SMC2, ZBTB17, CSDE1, SGO1, CCDC12, PABPN1, SLBP, TMEM242, ABCF1, CCAR1,
RPAP2, TFIP11, CNOT1, ZNG1C, CCDC144A, TRIAP1, USP8, TBC1D28, ORC3, COX6B1, PPA1, COPS8, OTOP1, UQCR10, PREB, SMC3, EIF3C, ACLY, KRABD4, CHMP5, TIPRL, H2BC11, NDUFB4, ZNHIT2, EMC3,
USP7, NDUFB7, NFYC, NGDN, COX7C, BIRC6, AURKA, PARS2, MVK, DGCR8, HGS, EAF1, DOCK5, CRLS1, OSGEP, KRTAP21-1, DHX35, SUZ12, RSPH10B2, BRD7, NKAP, TXN, REV3L, OMP, NDUFA11,
DUXA, WBP1, SRP9, DSN1, ARPP19, WDR36, NT5DC2, TAF12, CLASRP, AMD1, USP36, EXOSC7, NDUFB8, SF3B2, LAMTOR3, CACTIN, DNAJC11, SLC9B1, FBLIM1, CNOT9, TMEM230, BOP1, HNRNPM, YTHDC1, RPL35A,
MRPL28, KRTAP5-8, MRPL4, PARL, MRPS6, SUCLA2, EMC1, DENR, KRTAP19-6, MRPS33, EIF5AL1, NSMCE2, VDAC3, TTC19, EIF2B3, PFDN6, MIX23, PFDN5, NCAPH2, ISG20L2, FKBP1A, RPS2, GOLGA6A, SRP72, PSMD1,
KRTAP5-1, DCTN5, CDCA8, SSX4, TOMM20, LIN9, HSBP1, SMARCE1, CFLAR, UBE2H, TAF10, NOP10, ASCC3, MZT1, PSMG1, EXOC3, CHMP1B, UROD, CNOT4, ORC5, BET1, NUP93, WNK1, AP1S2, BNIP3,
RAD9A, RPS10, RPP40, SRRM1, ARF4, MCM10, CTC1, AIFM1, EXOSC4, IMP4, GTF2H2C, ARGLU1, SCAF11, NOL12, FAM25A, KRTAP12-4, MRPL37, TRAIP, EIF3H, MRPL36, H3-4, RAB6A, KNL1, NDUFA6, UPK3BL1,
PSMC1, SUDS3, GOSR2, NDUFAB1, MCPH1, FSAF1, RHOA, UBE2V1, ESCO2, RANBP2, CDRT15L2, HARS1, TFDP1, C16orf90, GPR61, CIAPIN1, ARL4A, EAPP, NDUFS1, MTFMT, EXOSC5, UBE2C, NDUFA1, CIAO1, RPL36AL,
RMND1, NDUFS3, CUL3, AKR1B15, KLRC2, MRPL38, TNPO1, NELFB, NOP53, FTSJ3, RPS19BP1, CHST8, METAP2, ABHD17A, JUNB, BACC1, SAP18, PPIE, H2BC6, GTF2H4, ECT2, SHLD2, TUBGCP5, C6orf89, PPP1CA,
BAP1, UBE2NL, ILF2, CHCHD3, ACIN1, CTAG1B, NDUFS7, SSB, MBTPS1, KANSL3, NOSIP, COX20, MRPL54, PSMD7, UBE2L3, KRTCAP2, BRD4, LAGE3, SUGP1, RFC1, MAPRE1, HMGA1, PRPF18, ICE2, ZNF492,
NOP9, FOSL1, GOLT1B, YIPF3, COX17, PQBP1, GGTLC1, ICE1, H2BC15, DHX36, EIF5, SRBD1, UBAP1, TPRKB, CCDC59, TBL1XR1, GTF3C5, RTEL1, PABPC1, COX8A, MRPS25, QTRT1, CSTF3, TUBA3D, PELP1,
VOPP1, TCOF1, PDCL2, NBAS, SKA2, SNAPC4, PRP4K, ALG10B, MBTPS2, ANKRD36, GLRX5, 729574, RAP1B, VBP1, TFRC, BRF1, CPSF1, TRIM48, UAP1, TUBGCP6, LIMS4, BIRC3, VHL, TXNDC9, DMRTB1,
NXT1, C3orf36, PPP4R2, FRG2C, HIGD2A, MRPL18, BANP, NDUFB6, NHLRC2, H2AC12, RBSN, MTRF1L, COPS2, GTF2F1, MRPS18A, MMP8, DEFB103B, SSX2, MVD, SNRNP40, MRPL16, SVBP, INO80, HSP90B1, LIMS1,
ZNF335, SHLD1, RNF4, H2AB1, MRPS34, SYT15, METTL17, MARS2, DNAJC8, RAB34, LIG1, RPE, UBA3, SLC39A7, NELFA, ALDOA, CCZ1B, UQCRC1, AK4, CPSF6, TMEM258, PITRM1, GNL3L, H2AC6, MRPL46,
SARS2, DSCR4, NRBF2, MED7, SUPT4H1, MED21, PNPT1, IDH3A, NOC3L, DLST, PDCD2, ALG13, INTS8, PIGY, THAP5, NOL8, MED27, EEF2KMT, PFDN4, ZNF574, HAUS8, CIRSR, NDUFB2, MED18, ESS2,
POM121C, ESF1, KRTAP5-5, FEN1, MIS18BP1, SMARCA5, LSM14A, MT1E, DDX46, SRFBP1, NDUFS8, KIF20A, GTF2H2, NDUFC2, VTI1B, FDX1, WDR26, COX6A1, NUP54, UBE2S, EXTL3, PAF1, HEPN1, ALG5, CRKL,
DROSHA, CEACAM8, OTUD5, APIP, RBM8A, ELAC2, BUB1, POTED, YARS2, RPAIN, ARID2, ANP32B, CWF19L2, LETM1, EXOC2, PWP1, RAD21, NDUFA9, XPO1, NDUFAF3, DDX27, AK2, SSBP1, UQCRQ, MCTS1,
IMPDH2, CSTA, MRPL51, ATP23, RPUSD4, CDIPT, DPCD, ANAPC11, SIGLEC11, VPS18, SCYL1, WAC, GJB2, TEN1, ESCO1, PGK1, FDPS, NELFCD, UTP14A, YPEL1, BLM, EIF5A, INTS10, MED9, FCGR1BP,
PTPA, ATP5F1B, CTDNEP1, CD3D, BRD2, MRGBP, CDK12, BRD8, RALBP1, MED29, DNAJA1, ISCA2, WDR25, KPNA4, PTMA, BUB1B, SRSF11, TBL3, RPTOR, ANXA8L1, ETFRF1, SMG1, PRADC1, EIF3G, CWC25,
TAF7, PNKP, GABPB1, ERCC6L, TRAM1L1, XRCC3, PNISR, VPS45, TUBG2, BTF3, RTN4IP1, SCO2, ITIH3, RWDD4, TBCC, SKA1, HSPA13, UBE2D3, YEATS4, VPS13D, EXT2, MRPS35, RGPD2, EXOC8, ZBTB35,
NDUFB11, OLA1, UBE2D4, SSX5, ACTG1, MRPL43, SMARCB1
